cdkn1b_00000000_mouse_embryonic_fibroblast_mef_lof_mouse_gpl6246_gse27672
Mus musculus (genes given as human orthologs), Harmonizome dataset GEO Signatures of Differentially Expressed Genes for Transcription Factor Perturbations

Study: GSE27672
Link: http://www.ncbi.nlm.nih.gov/geo/query/acc.cgi?acc=GSE27672
Set type: transcription factor perturbation
Association: gene-transcription factor associations by differential expression of gene following perturbation of transcription factor
Measurement: gene expression by microarray

Increased expression (209):
ZNF513, TM7SF2, APPL1, TUSC3, STYXL2, OSBPL1A, NUP85, KLHDC8A, SCN1B, NUP93, ENDOV, NPRL3, PEAR1, RNF122, SNED1, LRP3, HACD1, CDC42EP4, GLIS1, PANK3, TBC1D9, DUSP18, PLIN4, MGST3, MTMR11,
APOD, KCTD2, ADAMTS2, CRIP1, GOPC, TLE4, TSPAN9, MAFG, RND2, LRRC17, ZNF334, GLOD4, COL17A1, TMEM164, RFX6, PRSS55, CEP120, MOSMO, GSTT1, IAH1, NGF, SCYL3, OLFML1, SLCO3A1, PLSCR1,
RAD50, BCO1, RDH11, CACNA1C, COG5, TSHZ3, TBX18, ZFP30, SERINC2, GNB4, ST6GALNAC4, TOM1L1, E2F1, DTX1, SYNJ2, DENND4B, IL4R, ENG, SPRY2, ALDH6A1, DTX4, LBP, ZDHHC18, DIP2C, ORAI2,
EBF4, STXBP4, SIK1, RABL2A, ANAPC11, CDC25B, ADAM23, OLFM2, NCAPH2, CYBRD1, NREP, TMEM53, EFHC1, FOXF2, TTL, PCDH7, MBOAT7, ARHGAP10, DNAJC15, TAP2, DHDDS, RARS2, TEAD2, SLC25A41, ICAM1,
CERCAM, ADAM33, AQP1, COMMD10, AHR, CLCN6, PMVK, NET1, SLC16A7, ENO2, ABCA5, PODN, WNT16, SLIT2, DERA, TSPO, PUSL1, TANC2, DSE, ELN, CAMK2N1, SPHK1, FBLIM1, FNDC11, CLEC3A,
EMILIN2, HCN1, DRAM1, SIX4, RNASE4, ADAMTS9, STARD5, DIO2, SYT16, STAT2, PCP4, VASN, HMGA2, ETV1, PTPN13, TGFB1, CIDEB, SNHG1, PTPRJ, NR2F2, FMO3, TPRN, THSD4, PRRT2, SH3KBP1,
NOTUM, FLT4, CACNB3, S1PR3, NETO2, CACNA2D1, DCLK1, SUCLA2, IL13RA1, JAZF1, TMEM207, IDS, RSPO1, PCDH12, PTGES, CERS4, COL18A1, CPXM1, TCP11L1, TNFRSF21, ST3GAL1, TES, IGF2BP2, NSG1, KIF1A,
FGF10, CD59, ACE, SRGN, LRP12, PTGS2, FOXB2, SEC61A2, ADGRA2, IL33R, NOL3, CEMIP2, PRRG1, TNFAIP2, PAX8, MAP2, DSEL, CXCL16, CD38, SERPING1, IQGAP2, ZNF385A, TFAP2A, PLCB4, NFKBIA,
C1QTNF1, TMEM119, LPAR4, ANK3, C4A, DCHS1, RNF24, CDCA7, STOM

Decreased expression (281):
DRAP1, WARS2, PYGO1, FBXW9, DEAF1, INTS8, BCS1L, POLR3C, PRMT3, ZNRF2, BCAT2, LYVE1, TRPV4, JUND, ZDHHC12, TARBP2, PRPS2, GRAMD4, GPR17, MRPL30, TUBGCP3, SFXN2, ZXDC, NOL8, NEK8,
SERF1A, ADAMTSL4, RALGAPA1, IFRD2, YIPF6, CRYGS, XKR5, SERPINB9, TMEM234, RPS2, ZNF771, ECT2L, KAT6B, ACOT7, RBM45, WDR43, CDC42EP2, BAIAP2L1, TSPAN5, DYNLT3, FAM13C, RGP1, FXYD6, AKR1B10, RPS23,
GNPAT, MARK2, PLEKHO2, TOE1, C22orf23, MAB21L2, TPD52, KARS1, TERF2, GPBP1L1, FGD6, S1PR1, RPL23A, CFAP119, SELENBP1, STARD9, NOP14, SLC15A4, ACD, PFKL, ENPP4, KIRREL3, HINT3, SLC38A4, SPECC1,
DNAH6, ZNF638, CHD1, PDE5A, PBXIP1, EIF3J, MRPL37, PRPF4, POLD4, ATP8A2, CARD19, MGMT, DVL1, SPATA6, ZNF618, FOXP4, SORBS2, GADD45G, TSR1, CAV3, UNC45A, WDR74, WWP2, CCDC180, RABGEF1,
ISG20L2, RPS8, STXBP2, GNL3, PHYH, ADHFE1, FHL2, ARFGEF2, NAGK, NMD3, CSRNP1, HOXA7, GATA6, EBF3, AJUBA, ARL4D, ATPAF1, ZGPAT, ATG10, ETFA, GORASP1, MPDZ, NAF1, LMAN2L, MAMLD1,
ERFE, AHSG, ERCC6, POMGNT2, MTF1, PPA1, TBCE, LIN52, CIDEA, CLMN, RAB11FIP5, AGFG2, TBL2, SNRPD1, CHODL, CYTL1, RPS21, GADD45B, DHX37, LEPROT, VEPH1, TTC39B, RNF39, ARHGEF18, SOX6,
STS, LMCD1, HIVEP2, RHBDD1, DLC1, GPSM2, PPM1G, FBXL2, NHERF1, GPC1, SPRYD4, DOCK6, RALB, ELOF1, HSD17B8, PCCB, TUBB2A, KLF4, ELF4, ARHGEF28, TMEM106C, MCAM, CDC42SE1, GRTP1, APH1B,
CARF, ZNF462, BCL2L13, HID1, MSRB1, KIAA0040, TARS3, STARD13, TNFRSF11B, CAVIN2, ATP10A, PLPP7, SLC25A45, FAM156A, SMU1, CRTAC1, P3H1, B3GNT2, FOXP2, TMEM185B, CDH13, ITPR1, ABCB7, NKX3-2, SELENOS,
PAK1, SEMA3E, HAX1, PHGDH, OPTN, DHRS9, MRPL50, DCAF10, LOXL4, FZD9, CHST11, SCARA3, BMAL2, COBLL1, PLCE1, PTGER4, PRKG1, DOCK9, VIRMA, DENND3, ZHX2, TLCD1, KLF12, EPAS1, CLCN5,
PREX2, DCBLD2, SEMA3F, PLCG2, RASSF9, PAX9, BCAT1, MAN1A1, FADS1, GFRA1, CDKL5, FZD6, FADS3, SH3D19, TNFAIP6, HMCN1, KIF26B, CACNB2, RACGAP1, AK5, SSH2, SYNRG, ADM, PIR, SYPL1,
CEMIP, TAMALIN, LHX9, DOCK4, ACSS2, INHBA, NDRG2, HMGA1, FZD4, PRR16, CHST2, SLC29A1, FAH, LPAR1, APBB1IP, PRKN, FGF2, NDNF, CYP2S1, OSR2, CD248, CD34, ATAD2, FNBP1L, CACHD1,
ECE2, P2RY2, ADCY4, CYGB, ABCA9, CYP7B1
